Organism: Homo sapiens
Source: Enrichr library Sciplex Drug Perturbation Signatures 2025
Set type: genes differentially expressed after treatment with a drug or compound
Resource: https://jaspar.elixir.no/

Up-regulated or higher (500):
SOS2, XPNPEP3, RBMS2, PKP4, ERC2, AREG, UBR3, GGNBP2, DENND6A, PLAUR, ZBTB20, LSM14A, DUSP5, USO1, ALDH3A2, CLU, HOMER2, ADAM9, TASOR, PTPN12, SERINC5, XRN1, ZNF644, KYNU, GTF3C2,
IGSF1, PCDH9, OCIAD1, RNF145, SLC22A3, OSGIN2, TAF1B, BAZ1A, MAP3K8, DENND4C, USP15, SECISBP2, CLIP4, TLK1, RAB10, ZNF518A, AP3B1, RABGAP1, GPRIN3, FOXJ3, SMYD3, ABCC3, HNRNPC, ANXA2, SLC39A11,
RGS17, ITCH, RSF1, SMURF1, SLA2, MLLT3, AVL9, TBCK, TMEM165, CASK, SLC2A13, BMP6, FN1, KPNA1, HNRNPD, PRKCSH, BNIP3L, SLC38A2, FAM193A, BASP1, FBXL20, PCLO, KLHL20, WSB1, GPCPD1,
PCDHB16, TPM4, OGA, CSTPP1, GIGYF2, RPF2, EXT1, TRPC1, SBF2, CDC50A, CHKA, SLC39A9, KDM5B, WDR7, NDRG1, LARGE1, DCAF10, ERN1, ARHGAP5, ATG10, PPP1R21, SDCCAG8, CRIM1, BMPR2, TTC6,
PPM1B, PAFAH1B1, EIF4G3, FOXP1, SKIL, SCMH1, SPAG1, ZNF207, RIN2, CADM2, BIRC6, ITGB1, ROCK2, ECHDC1, DYNC2I1, ATXN2, RETREG3, MAPK6, NXN, TTC17, NUP160, SLC35F5, ZER1, NFKBIZ, PIN4,
NF1, INO80D, ZSWIM7, RPS16, KMT5B, NRDE2, TGFBI, CFH, NUFIP2, BICC1, PIBF1, DIP2B, ATXN10, LTBP1, MICU2, SLC30A9, TVP23B, OPTN, CREB3L2, DHX57, RB1CC1, CLIC4, LGSN, SEPTIN6, USP36,
GNAI1, SH3BP4, TCF25, BAG1, ATP2B1, AKAP12, MTUS1, LIMA1, SRGAP1, UBE2B, MSH3, MAPK1IP1L, DNAH14, PDIA3, RNF24, PBRM1, KIDINS220, ATRN, TXNRD1, PFKP, MLPH, LITAF, EML4, ABI1, WWC2,
KANSL3, GOLGA4, ATF7IP2, PHLDB2, SAMD4B, IGFBP4, SENP5, MAPK8, SIRT1, HERC1, TRIM66, RRAS2, FGA, PUM2, FNBP1, GSR, PARVA, RNF19A, NT5C2, LPGAT1, DENND11, PDS5A, KIAA0319, BMPR1A, PNKD,
SLC38A9, PHF20, RBM14-RBM4, PAN3, KCMF1, RBPMS, LGR4, EPS8, THSD7A, LAMP2, SLC41A2, DNAAF9, PHF3, RAPH1, SATB2, HP1BP3, ANKRD33B, DLGAP4, RBM6, ACACB, AKT3, AAGAB, SQSTM1, SPPL3, KLHL24,
LAPTM4B, PCBP2, RNASE3, TMEM41B, GAPVD1, TNRC18, EPB41L5, YWHAZ, RBM23, PDZD8, ARFGEF3, GNA13, COP1, ATOSA, CDC42SE2, PDCD6IP, FER, NR1D2, PCNX1, UBR5, MZF1, DCBLD2, ATXN1, ERRFI1, APLP2,
ARHGEF12, DNM2, KCNT2, ERBIN, CP, ATP6V0A1, CYSTM1, ATP2A2, NR4A3, GNPAT, C5, CYP20A1, WDR45B, PIK3CB, SPATA6L, DYNLRB1, ESYT2, MYOF, SLC7A11, YLPM1, TRA2A, USP34, SPAG9, ARIH1, ITFG2,
ARF4, ARHGAP42, PTGS2, NECTIN2, RELB, PIK3C2A, ANXA11, RPS6KA3, POGZ, STX2, RERE, FOSL1, PRPF8, RAB1A, LRCH3, MORF4L1, PIKFYVE, VMP1, ZC3HAV1, FAM222B, RNF38, PDK4, ITGAV, DYRK1A, GLG1,
UBE2D3, SMAD3, MAFF, GNB5, GMNN, ATG5, UBE2D2, FA2H, CD55, SMIM14, AGR2, WNK1, GFPT1, R3HDM2, ATRX, IMMT, DIAPH2, WDR20, AGFG1, DERA, SEMA3C, FUS, LCOR, P3H2, GBE1,
FGB, PAWR, GRAMD1A, FNDC3B, THADA, ATP8B1, USP33, SOS1, ZSWIM6, NCOA7, KANSL1, ACBD3, CPLANE1, PDE7A, RBM39, MYO9A, MAP4, DDX50, COQ10B, ERC1, PPP2CB, ABHD18, EGR1, STK24, SRPK2,
NKTR, CMTM8, SLC7A5, EPHX1, WDFY1, SETBP1, XIAP, ATP6V0E1, USP53, ATXN3, IGF2BP3, EXOC6, H2AZ2, DSTN, ACOT9, PTP4A1, SLC25A16, MAML2, ENOSF1, SNTB2, RBMS1, KLF7, AARS1, TNRC6A, ZZEF1,
POU2F1, PM20D1, RBPJ, ELF2, PPP2R1A, FAM168B, TFPI, FGG, SLFN5, ABCC4, DENND4A, GABARAPL1, FNDC3A, SLC27A2, TAF15, MAP4K3, GCLM, LUC7L, TGIF1, KDM3B, SGPP1, SPATS2, YARS1, SPPL2A, CBFA2T2,
TRAPPC9, MUC5B, LATS2, NUMB, FYCO1, DTNB, INTS8, PPP2R5C, MICU1, ARRB1, TSPAN3, LRP11, LRP6, ARHGAP9, RIOK3, SEMA4B, SMOC1, SFTPA2, TNPO1, MMD, SLC44A1, TANC2, MAP3K14, PTBP2, CSNK1D,
PICALM, BRD10, IRS2, POLR2A, METTL16, SLC38A1, PLPP3, CAPN7, DOCK5, RPS6KB1, SUPT6H, ALCAM, SRSF4, DHRS3, UBE2H, CYB5D2, STOM, PRPF3, NR4A2, SNRNP200, RHEB, TMOD3, IGF2BP2, ATM, RHPN2,
NEDD9, KIF1B, CA12, PTGR1, NRP1, ZMYM2, RICTOR, EXOC6B, MYO6, SDHC, KMT2C, RORA, ENSA, WDR35, UBP1, DAZAP2, MCU, NR5A2, TRIO, RAP1B, ACYP2, UACA, AMIGO2, GPD2, ITPRIPL2,
FBXW7, CHORDC1, FOCAD, DIAPH1, TTC19, ZFAND3, TMEM87A, APP, PGRMC2, TMC5, MGA, NOTCH2, CPEB4, CYP24A1, NAMPT, RALGAPA1, RNF115, PLS3, PAPSS2, KLHL5, SERPINE1, ELL2, PTPRF, NRAS, NDEL1

Down-regulated or lower (498):
ABCC1, ABCC2, ABR, ABTB3, ACACA, ACLY, ACTG1, ACTN4, ADGRE5, ADPGK, AEBP2, AFG2A, AGAP1, AGO2, AHNAK2, AKAP13, AKR1B1, AKR1B10, AKR1C3, ALDH2, ALDH3A1, ANAPC11, ANKRD44, ANO6, ANP32A,
ANXA4, APBA2, ARHGAP12, ARHGAP35, ARL4C, ARMC9, ASAP1, ASH1L, ASPM, ASTN2, ATAD5, ATP1B3, ATP5MC1, ATP6V1A, ATP9A, AUTS2, B4GALT5, BABAM2, BARD1, BCAS3, BCL2L1, BCL9L, BICD1, BICDL1, BMPR1B,
BNC2, BOD1L1, BRCA1, BRD3, BRIP1, BSG, BTBD7, CACNA1D, CACNA2D1, CALM2, CALR, CAMKMT, CAPNS1, CARMIL1, CCND1, CCNI, CCT3, CCT4, CCT5, CCT7, CD151, CD44, CDK5RAP2, CDK6, CDKL5,
CEACAM6, CENPF, CENPP, CEP192, CEP89, CGGBP1, CHD4, CHD9, CHST11, CKAP4, CKAP5, CLDN2, CLINT1, CLIP2, CLPTM1, CLTC, CMIP, CNKSR2, CNNM1, CNTN1, COL4A5, COX6B1, COX8A, CPA6, CPEB2,
CPLX2, CRADD, CREB1, CSDE1, CSGALNACT1, CST1, CTPS1, CTSB, CUL5, CUX1, CYB5B, CYBA, CYP4F3, DBF4B, DENND5B, DHX34, DLG5, DNM1, DOCK1, DOCK10, E2F3, EBF1, ECT2, EFL1, EFTUD2,
EHBP1, EIF3A, EIF3I, EIF3K, EIF4G1, EIF5AL1, EIF5B, ELMO1, EML2, ENO1, EPB41L1, EPN2, EXOSC5, EYA4, FADS2, FAM107B, FANCC, FANCI, FAT1, FCGBP, FGD4, FHIT, FLII, FLNA, FMN1,
FOXK2, FRMD3, FSTL4, FTH1, FTL, FXR1, GAPDH, GCLC, GLI2, GNAQ, GNB1, GNPDA1, GPR39, GPX2, GRAMD1B, GRB2, GSPT1, GTF2IRD1, GULP1, HACD3, HDAC8, HDLBP, HEATR1, HECW1, HIF1A,
HIP1, HIPK2, HJURP, HMGB1, HMOX1, HNRNPA2B1, HNRNPU, HSP90AA1, HSP90AB1, HUWE1, IGF1R, IGFBP3, IGSF11, IMMP2L, INPP4B, INTS10, IQGAP2, ITGA3, ITGA6, ITSN2, JPT1, KANK1, KDELR1, KIAA0586, KIAA1958,
KIF13A, KIF3C, KIRREL1, KLF13, KNTC1, KRT18, KRT19, KRT7, KRT8, KRT81, LAMP1, LDHA, LDHB, LDLRAD3, LGALS12, LHFPL2, LIMS1, LIN28B, LIN9, LMAN1, LMNA, LMNB1, LPP, LRIF1, LRMDA,
LRP10, LRPPRC, LRRC58, LRRFIP1, MACROD1, MAML3, MAN2C1, MAP3K5, MAP4K4, MAP7, MBD4, MCFD2, MCM4, MCM8, MCPH1, MDH2, MECP2, MEGF9, MELTF, MFSD6, MGAT5, MGST1, MKI67, MKLN1, MLEC,
MLXIP, MMP7, MON2, MPG, MPZL1, MROH1, MRPL13, MSH2, MSI2, MTA3, MTCL1, MTHFD1, MUC5AC, MUSK, MYEOV, MYO10, MYO19, MYO1E, NAA25, NACC2, NCAPD2, NCOA3, NCOR1, NCOR2, NDUFS6,
NEDD4L, NEIL3, NFAT5, NFIA, NHP2, NHSL1, NLGN4Y, NOLC1, NOTCH3, NPAS2, NPM1, NQO1, NR2C1, NR2F2, NRCAM, NRDC, NRG1, NRIP1, NSD1, NUP214, NVL, OPA3, ORAI2, OSBPL10, OSBPL3,
P4HB, PA2G4, PAPOLA, PAPPA, PBX1, PCDHB11, PCNX2, PDE10A, PDE3A, PDE4B, PDE4D, PDE7B, PDE8A, PDGFD, PDLIM5, PEAK1, PFN1, PGAP2, PHACTR4, PHF14, PIK3C2B, PIP4K2A, PKM, PLAA, PLCB1,
PLEC, PLEKHA5, PLXND1, POFUT3, POLE2, POLR2L, POTEF, PPHLN1, PPIG, PPM1G, PPP1R12B, PPP2R2C, PRDX1, PRIM2, PRKAR2A, PRKCA, PRKD2, PRKDC, PRKX, PRMT3, PROC, PROCR, PRPF40A, PRRC2C, PSME3,
PTK2, PTMA, PTMS, PTPN14, PTPRJ, PTPRM, PUM3, R3HDM1, RAB35, RAD51B, RAPGEF1, RARS1, RBBP4, RBFOX3, RBM19, RCN1, RCOR1, RDH11, REPS1, REV3L, RHBDD3, RNASE12, RNF103-CHMP3, RNF13, RNF149,
RNF213, RNF43, ROBO1, RPL19, RPL23A, RPL27A, RPL30, RPL32, RPL37, RPL38, RPL7L1, RPLP2, RPRD2, RPS11, RPS19, RPS29, RPTOR, RRP15, RTN3, S100A10, S100A11, S100A4, S100A6, SAE1, SAMD8,
SELENOI, SEPTIN10, SERBP1, SERPINA2, SET, SF3B1, SFXN5, SGCD, SHANK2, SHLD1, SIPA1L3, SLC23A1, SLC25A3, SLC25A43, SLC35B4, SLC35F3, SLC38A6, SLC3A2, SLC7A6, SLCO3A1, SLIT3, SMIM44, SNRPB, SNX17, SPECC1,
SPIDR, SQLE, SREBF2, SRP72, SSR4, STX1A, SUMF1, SYBU, SYT1, TAGLN2, TANGO6, TAOK3, TBC1D22A, TBC1D5, TBL1XR1, TCF12, THSD4, TIMM50, TKT, TMCC1, TMEM117, TMEM135, TMEM164, TMEM245, TMF1,
TMPO, TMTC2, TNS3, TOP2A, TP63, TPI1, TPR, TPX2, TSPAN4, TUBA1B, TUBB, TUBB4B, TXN2, UBB, UBE2G1, UBE2L3, UBE2N, UBL4A, UBR1, UCK2, UGDH, UGGT1, UGGT2, UNC13A, URB1,
USP12, USP4, UTP20, VIM, VPS13B, VPS72, WDR12, WDR43, WDR59, WIPF2, WWOX, WWTR1, YWHAE, YWHAQ, ZMPSTE24, ZMYND8, ZNF124, ZNF236, ZNF346, ZNF367, ZNF398, ZNFX1, ZNRF3

Set: A549 PFI-1 1ΜM 72H
